# CAT10 experiment 226

Organism: Homo sapiens
Source: LncRNA2Target, expression changes after lncRNA knockdown or overexpression

Genes that go up (56):
- TIGIT (T cell immunoreceptor with Ig and ITIM domains)
- LILRA2 (leukocyte immunoglobulin like receptor A2)
- ABCA12 (ATP binding cassette subfamily A member 12)
- LMO3 (LIM domain only 3)
- HNRNPCP8 (heterogeneous nuclear ribonucleoprotein C pseudogene 8)
- RPS12P5 (ribosomal protein S12 pseudogene 5)
- RN7SL346P (RNA, 7SL, cytoplasmic 346, pseudogene)
- RN7SL375P (RNA, 7SL, cytoplasmic 375, pseudogene)
- RPS3AP24 (RPS3A pseudogene 24)
- HNRNPCL1 (heterogeneous nuclear ribonucleoprotein C like 1)
- RN7SL735P (RNA, 7SL, cytoplasmic 735, pseudogene)
- RNU1-51P (RNA, U1 small nuclear 51, pseudogene)
- UGT1A6 (UDP glucuronosyltransferase family 1 member A6)
- DIRC3 (disrupted in renal carcinoma 3)
- RPL12P32 (ribosomal protein L12 pseudogene 32)
- TEX52 (testis expressed 52)
- KBTBD11-OT1 (KBTBD11 overlapping transcript 1)
- DNM1P38 (dynamin 1 pseudogene 38)
- LINC00691 (long independently transcribed non-coding RNA 691)
- RPL35AP35 (ribosomal protein L35a pseudogene 35)
- HAAO (3-hydroxyanthranilate 3,4-dioxygenase)
- B3GALNT1P1 (beta-1,3-N-acetylgalactosaminyltransferase 1 pseudogene 1)
- RN7SL745P (RNA, 7SL, cytoplasmic 745, pseudogene)
- ITGB6 (integrin subunit beta 6)
- EFNB3 (ephrin B3)
- COLEC10 (collectin subfamily member 10)
- RNU6-1305P (RNA, U6 small nuclear 1305, pseudogene)
- EEF1B2P7 (eukaryotic translation elongation factor 1 beta 2 pseudogene 7)
- VSTM5 (V-set and transmembrane domain containing 5)
- SDHDP6 (succinate dehydrogenase complex subunit D pseudogene 6)
- PSMC1P9 (proteasome 26S subunit, ATPase 1 pseudogene 9)
- HNRNPA1P62 (heterogeneous nuclear ribonucleoprotein A1 pseudogene 62)
- MIR148B (microRNA 148b)
- SNX29P2 (sorting nexin 29 pseudogene 2)
- MIR5689HG (MIR5689 host gene)
- GPR52 (G protein-coupled receptor 52)
- ACTBP7 (ACTB pseudogene 7)
- ABRA (actin binding Rho activating protein)
- FXYD2 (FXYD domain containing ion transport regulator 2)
- HNRNPA1P5 (heterogeneous nuclear ribonucleoprotein A1 pseudogene 5)
- YTHDF2P1 (YTH domain family member 2 pseudogene 1)
- TMSB15B (thymosin beta 15B)
- PCSK2 (proprotein convertase subtilisin/kexin type 2)
- TPRG1 (tumor protein p63 regulated 1)
- TBATA (thymus, brain and testes associated)
- MLC1 (modulator of VRAC current 1)
- RASSF8-AS1 (RASSF8 antisense RNA 1)
- KIAA1210 (KIAA1210)
- ITFG1-AS1 (ITFG1 antisense RNA 1)
- MANSC4 (MANSC domain containing 4)
- KCTD12 (potassium channel tetramerization domain containing 12)
- CSNK1G2P1 (casein kinase 1 gamma 2 pseudogene 1)
- RPS27AP19 (RPS27A pseudogene 19)
- ODF2-AS1 (ODF2 antisense RNA 1)
- ATG12P2 (autophagy related 12 pseudogene 2)
- RN7SL330P (RNA, 7SL, cytoplasmic 330, pseudogene)

Genes that go down (302):
ACNATP, ADAMTS12, AK4P4, AK6P2, AKR1D1P1, ALDH1A2, ANKRD26P4, ARHGEF3-AS1, ARL6IP1P3, ARPC4-TTLL3, ASH2LP3, ATP11AUN, ATP5PDP1, ATP6V1E1P1, AURKAP2, BCAS2P1, BCL2L12P1, BECN2, BNIP3P4, BRWD1P1, C1DP5, CACYBPP3, CALML5, CARM1LP, CASC6,
CCKAR, CCL4, CD1D, CD24P2, CD27, CD69, CDYLP1, CEACAMP1, CEACAMP7, CEACAMP9, CGB8, CHIAP1, CLCP2, CLEC9A, CNN2P10, CNTFR-AS1, COL18A1-AS2, COPS8P3, CTSLP2, CYP46A4P, DAP3P2, DKK4, DLK1, DNAH8, DUSP15,
DUXAP4, DUXAP5, DYNLT3P1, ECSCR, EIF4BP1, EML2-AS1, EPO, ERICH2, EXOSC3P1, FAM89A, FAM90A26, FBXO39, FCF1P8, FEZF1-AS1, FGF7P2, FOLR3, FOXD4L1, GABRG1, GALP, GASK1B-AS1, GHSR, GNGT2, GOLGA6B, GOLGA6L6, GPR32,
GRAP, GSTT4, H2BC2P, H3C14, H4C13, HCG22, HCG4P5, HCRT, HDAC1P1, HERC2P7, HMGB3P31, HMGN2P7, HNRNPA1P63, HNRNPA1P74, HSD3B2, IFNA13, IFNNP, IQCF1, IQSEC3P1, IRX4, KATNBL1P3, KCNIP3, KCNJ1, KCNJ8, KCNMB2,
KRT17P4, KRT32, KRT76, LCE1E, LINC00997, LINC01115, LINC01166, LINC01493, LINC02016, LINC02293, LINC02310, LINC02365, LINC02371, LINC02446, LNCOG, LOC100509620, LOC101929738, LOC102723475, LRRC55, LTBP1, LYVE1, MBD3L1, MCCD1P1, MIA, MIR101-2,
MIR1249, MIR302B, MIR3139, MIR3149, MIR3165, MIR3181, MIR3196, MIR3197, MIR339, MIR4441, MIR4489, MIR4666A, MIR4727, MIR4749, MIR4781, MIR4799, MIR548N, MIR559, MIR5695, MIR627, MIR629, MIR651, MIR6767, MIR6792, MIR6833,
MIR6889, MRPS10P1, MRPS15P1, MTCO1P52, MTCO3P2, MTDHP4, MTND2P26, MTND5P3, MTRNR2L10, NAV2-AS3, NDUFA3P6, NEU2, NF1P5, NKAIN2, NMBR-AS1, NPIPB1P, NRBF2P3, NXF4, NYX, OOSP1P1, OR11M1P, OR2A13P, OR2W4P, OR52B2, OR52E8,
OR7E1P, OR7E91P, OR7M1P, OR8F1P, OSTCP6, OTOP1, OXCT2P1, PANX3, PDCL2, PDCL2P2, PDZRN4, PIP5K1B, PLA1A, PPEF1-AS1, PPIAL4G, PPIAP30, PRAMEF31P, PTGES3L-AARSD1, PTH2, RGPD1, RGPD6, RLN2, RN7SL390P, RN7SL519P, RNA5SP122,
RNA5SP217, RNA5SP496, RNA5SP502, RNU1-133P, RNU1-32P, RNU2-36P, RNU2-52P, RNU4-16P, RNU4-90P, RNU5E-10P, RNU6-106P, RNU6-1077P, RNU6-1082P, RNU6-1164P, RNU6-1199P, RNU6-125P, RNU6-1276P, RNU6-1336P, RNU6-213P, RNU6-319P, RNU6-335P, RNU6-340P, RNU6-375P, RNU6-45P, RNU6-534P,
RNU6-577P, RNU6-670P, RNU6-757P, RNU6-784P, RNU6-863P, RNU6-924P, RNU7-171P, RNU7-45P, RNY3, RPE65, RPEP3, RPL17P20, RPL22P22, RPL23AP26, RPL41P5, RPS21P1, RPS26P49, RPS27P26, RPS3AP34, S1PR3, SAXO1, SCN10A, SDC4P, SDR9C7, SELENOKP3,
SH2D1A, SIGLEC18P, SLAIN1, SLC25A48-AS1, SLC27A6, SLC34A1, SLC6A13, SLC7A15P, SNORA1B, SNORA58B, SOCS5P2, SORCS3-AS1, SPAG6, SPANXN1, SPARC, SPDYE21, SPTLC1P3, SPTSSB, SRGAP2-AS1, SSX2B, SSX8P, STX3, SYT3, TAF13P2, TBC1D21,
TBC1D3P2, TBC1D3P6, TBX21, TEKT4, TET1, TFAP2B, TMSB4Y, TNNI3K, TOPAZ1, TPRG1LP1, TREML5P, TRGV9, TRIM9, TRPC2, TRPC5OS, TUBB2BP1, UBE2E2-DT, UNC5C, UQCRBP3, WDR7-OT1, WNT8A, XAGE3, ZNF285BP, ZNF300P1, ZNF322P1,
ZNF730, ZSCAN5B
